BRD-K70792160_Akt inhibitor X_MCF7_24.0_h_24.0_um
Homo sapiens, Harmonizome dataset LINCS L1000 CMAP Signatures of Differentially Expressed Genes for Small Molecules

Set type: small molecule perturbation
Association: gene-small molecule associations by differential expression of gene following small molecule perturbation
Measurement: gene expression by L1000 assay

Increased expression (38):
SQSTM1, ST6GALNAC2, CCL20, FDFT1, NDRG1, BHLHE40, CD24, MSMO1, VAT1, ALDOC, ACLY, GRN, S100A7, ACAT2, LDLR, KRT14, DHCR24, INSIG1, CYP51A1, HMGCR, NSDHL, SCD, FDPS, FADS1, HMGCS1,
LSS, FADS2, DUSP4, IDI1, HSPG2, HMG20B, SQLE, S100A10, DHCR7, RHOB, F3, MATN2, DSP

Decreased expression (17):
- ASPN (asporin)
- CKS1B (CDC28 protein kinase regulatory subunit 1B)
- CNPY3 (canopy FGF signaling regulator 3)
- DLC1 (DLC1 Rho GTPase activating protein)
- DPT (dermatopontin)
- GAS1 (growth arrest specific 1)
- GREM1 (gremlin 1, DAN family BMP antagonist)
- MT1X (metallothionein 1X)
- MTERF3 (mitochondrial transcription termination factor 3)
- PLEKHM1 (pleckstrin homology and RUN domain containing M1)
- PPIF (peptidylprolyl isomerase F)
- PROM1 (prominin 1)
- PSD3 (pleckstrin and Sec7 domain containing 3)
- SDC2 (syndecan 2)
- ST6GALNAC5 (ST6 N-acetylgalactosaminide alpha-2,6-sialyltransferase 5)
- UBR7 (ubiquitin protein ligase E3 component n-recognin 7)
- WIF1 (Wnt inhibitory factor 1)
